# ADAR KD HUVEC HUMAN GSE60217 RNASEQ

Organism: Homo sapiens
Source: Enrichr library TF Perturbations Followed by Expression
Set type: genes differentially expressed after knockdown, knockout, mutation or overexpression of the named gene
Resource: http://www.ncbi.nlm.nih.gov/geo/

Up-regulated or higher (463):
STAT3, NRIP1, COL18A1, NAMPT, LARS1, RPS24, RPS25, RPS7, PHLDA1, NFIB, CD9, PTX3, ACLY, HIVEP1, HMGB1, HNRNPF, PSMD2, NBEAL2, NSD2, SH2B3, EHD2, DDX42, LRRC32, HDGF, MT-ND4,
RPS2, SLC43A3, TNFSF15, CAV1, SLC25A6, ARHGDIB, MYC, ZNFX1, KDR, DNPEP, RPS3, TMPO, RPL7, RPL13A, SLC25A21, PABPC4, TMBIM6, TPM3, MYL12A, CLDN11, RPL29, IER3, SSB, CDC42BPA, EFEMP1,
ADGRL4, CGNL1, RPL4, YBX3, NOLC1, RPS6, NOMO2, H3-3B, NCOR1, ELK3, TRAM1, RPL28, HEG1, CBX5, KMT2D, KLF2, TXNRD1, RPL37, CCDC50, GJA1, TAGLN2, FLNB, PIM3, MLEC, PLEKHB2,
CDV3, SF3B1, HOMER2, ZC3H7B, GARS1, TFPI2, EPHA2, EEF1A1, SMURF2, NFKB2, YWHAH, BSG, BIRC2, LUZP1, NUP205, CDKN1A, RPS18, ESM1, PRRC2C, CAPN2, RPLP0, DLEC1, AKAP12, PTP4A2, DYNC1H1,
CNOT1, LIMA1, JCAD, MX1, HMGA2, RAB7A, HECW2, RPSA, ECSCR, RPLP2, CD59, RPS20, TFPI, RPL6, SKIL, ATP1A1, OAZ1, RPL12, IFITM3, PLXNA2, FURIN, MT-ND1, SLC7A1, RPS3A, HSPA9,
MYOF, BIRC3, CEP170, PRRC2A, ANKRD28, MGLL, RPS29, SP100, HDLBP, PLK2, USP18, IRAK1, JAK1, MYO5A, RPL8, CD274, CTNNA1, ARHGAP29, PABPC1, RPS4X, SHC1, S1PR1, SQSTM1, TEK, RPL15,
GANAB, PTTG1IP, ARSJ, AGRN, UAP1, IARS1, PLCG1, RPL18A, MMP14, PEAR1, RIGI, UBE3C, RPS8, DNAJC10, ARPC3, RPL37A, HSPD1, PLOD1, RPL10A, IFI16, KHNYN, AARS1, TGOLN2, ANKRD17, TRAM2,
NAA50, TGFBR2, SHMT2, KLF6, HNRNPA3, STAT1, CANX, RPS10, RPL3, PRSS23, CARS1, SLC25A3, AFF4, SNRK, MT-CO2, P4HB, ARHGEF12, EEF1B2, RPS17, MCFD2, MYH9, UBC, TMOD3, PALM2AKAP2, MCL1,
RPL26, CD151, FOSL1, AKT3, RPS23, CTSB, SPEN, SLC25A5, BCAR1, ADGRG1, RPL22, WAC, RAB11A, YBX1, DDX21, ANPEP, HELZ2, AXL, HLA-E, AHNAK, S100A6, RPS14, TIPARP, EMP1, NPM1,
SRPX, MYO1E, VIM, H1-0, RPL19, PGF, FAM43A, TPR, BCR, PRPF40A, RPL27A, PTPN14, LAMB1, YES1, AJUBA, RNF213, TGM2, TJP2, PLOD2, FAM91A1, PCBP2, CBFB, RACK1, AFAP1, ATP13A3,
SLC4A7, ACVRL1, STAB1, DOCK4, PIEZO1, OAS2, RPS6KA3, RPLP1, ENG, SLC7A11, ADAM15, TM4SF1, CD63, RBM3, PNRC2, STOM, GNB1, ARHGAP31, CS, AP3D1, CORO1C, RPL18, YARS1, ZFP91, SMAD3,
PARP9, PKM, RPS5, MALL, CARD8, PPP1R18, RPN2, RPL23, ARRDC3, ATP5F1B, TOP2A, FLII, PHLDB2, PHACTR2, CAVIN1, MT-CYB, RPL14, RPL41, TANC1, LAMA5, CDC37, OAS3, SRRM2, NFAT5, API5,
GLCE, JUN, HHIP, ADSS2, NT5E, MAFF, SPOCK1, WDFY3, ANO6, EFTUD2, GALNT1, LMNA, RPL5, FRMD6, PDS5A, FLI1, MCM7, HNRNPA1, BRD2, TNFRSF12A, BTG2, DTX3L, EGFL7, NFKB1, ECE1,
LOX, SLC3A2, PML, ALDOA, TFDP1, TPI1, EEF1G, MYL12B, MT-ATP6, KTN1, XPOT, EIF3C, HSPA8, ATXN2L, PLPP6, POLR2A, NOMO1, UBR4, WDFY1, SETD5, RHOC, CREB3L2, PTPRF, SND1, CAV2,
SON, PTPRB, RPS11, PYGB, CCNY, GNG12, ABL1, NACC1, EIF1, PSMD8, SRP72, FOSL2, CAVIN2, PFN1, CASP3, ADAMTS1, TNFAIP3, LDHA, HYAL2, SYNJ2, RNF10, SCAF11, SLC20A1, CPT1A, RPL30,
PLEC, MFNG, PPFIBP1, TARS1, MTHFD2, ROBO4, PTBP3, ITPR3, RPL17, RIPOR1, ENO1, GBA2, TAF1D, RPL7A, SLFN5, KLF7, VWF, PSAT1, SSH2, PPP1R15A, MED13, SERPINE1, SLC1A5, NFE2L2, SASH1,
TNFRSF10B, MT-CO1, XBP1P1, BCL6B, RPS27A, ANKRD11, RPL32, LRRC59, RC3H2, COTL1, HMGA1, MMP1, RICTOR, SMARCA4, ZC3H11A, KLF10, TPT1, EEF2, NUCLEOLIN, EIF4G2, KRT18, LTBP2, SET, MGAT4A, TPM4,
BAX, GAPDH, AHNAK2, MME, PEA15, ANKRD1, PRICKLE1, ETS1, ITPR2, MVP, CSRNP1, EHD1, PFKP, PTBP1, MARS1, ICAM1, DDX60L, PTPRK, CCL2, EIF4B, TOP1, DNMBP, ATF4, HNRNPH1, TBC1D9B,
FNDC3A, MT-CO3, RNASE1, OGT, DOCK10, CHD2, SRSF3, BIRC6, FAM3C, SYPL1, RPS9, TOMM20, RPL11

Down-regulated or lower (137):
- IREB2 (iron responsive element binding protein 2)
- PRDX1 (peroxiredoxin 1)
- FBN1 (fibrillin 1)
- CALM1 (calmodulin 1)
- ACTR3 (actin related protein 3)
- MAGED2 (MAGE family member D2)
- HYOU1 (hypoxia up-regulated 1)
- HMGB2 (high mobility group box 2)
- SRGN (serglycin)
- FTL (ferritin light chain)
- MAT2B (methionine adenosyltransferase 2 non-catalytic beta subunit)
- HSPH1 (heat shock protein family H (Hsp110) member 1)
- UTRN (utrophin)
- KCTD12 (potassium channel tetramerization domain containing 12)
- TCF7L2 (transcription factor 7 like 2)
- HSPG2 (heparan sulfate proteoglycan 2)
- MSN (moesin)
- HSPA1B (heat shock protein family A (Hsp70) member 1B)
- TUBA1B (tubulin alpha 1b)
- ABLIM1 (actin binding LIM protein 1)
- TMSB4X (thymosin beta 4 X-linked)
- ALDH1A1 (aldehyde dehydrogenase 1 family member A1)
- JAM3 (junctional adhesion molecule 3)
- UCHL1 (ubiquitin C-terminal hydrolase L1)
- TUBA1A (tubulin alpha 1a)
- SLC22A5 (solute carrier family 22 member 5)
- CDH5 (cadherin 5)
- SEC23A (SEC23 homolog A, COPII component)
- MMP2 (matrix metallopeptidase 2)
- EFNB2 (ephrin B2)
- RHOB (ras homolog family member B)
- EPAS1 (endothelial PAS domain protein 1)
- NDST1 (N-deacetylase and N-sulfotransferase 1)
- FTH1 (ferritin heavy chain 1)
- PLXND1 (plexin D1)
- SAMHD1 (SAM and HD domain containing deoxynucleoside triphosphate triphosphohydrolase 1)
- PLSCR4 (phospholipid scramblase 4)
- HMGN2 (high mobility group nucleosomal binding domain 2)
- EPB41L3 (erythrocyte membrane protein band 4.1 like 3)
- FKBP1A (FKBP prolyl isomerase 1A)
- CD46 (CD46 molecule)
- NRCAM (neuronal cell adhesion molecule)
- TMED10 (transmembrane p24 trafficking protein 10)
- CD93 (CD93 molecule)
- APLP2 (amyloid beta precursor like protein 2)
- TXNDC5 (thioredoxin domain containing 5)
- SEMA6B (semaphorin 6B)
- ADAR (adenosine deaminase RNA specific)
- ACTG1 (actin gamma 1)
- MYL6 (myosin light chain 6)
- AP2M1 (adaptor related protein complex 2 subunit mu 1)
- ITGA5 (integrin subunit alpha 5)
- MYO1D (myosin ID)
- SARAF (store-operated calcium entry associated regulatory factor)
- CALD1 (caldesmon 1)
- ITM2B (integral membrane protein 2B)
- GASK1B (golgi associated kinase 1B)
- TACC1 (transforming acidic coiled-coil containing protein 1)
- SYT11 (synaptotagmin 11)
- FLNA (filamin A)
- MMRN1 (multimerin 1)
- SERPINH1 (serpin family H member 1)
- CTNNB1 (catenin beta 1)
- TUBB6 (tubulin beta 6 class V)
- THBS1 (thrombospondin 1)
- TIMP2 (TIMP metallopeptidase inhibitor 2)
- ACTN4 (actinin alpha 4)
- CDC50A (cell division cycle 50 P4-ATPase accessory subunit A)
- FSCN1 (fascin actin-bundling protein 1)
- NOTCH4 (notch receptor 4)
- HSP90AA1 (heat shock protein 90 alpha family class A member 1)
- TLN1 (talin 1)
- PALLD (palladin, cytoskeletal associated protein)
- COL8A1 (collagen type VIII alpha 1 chain)
- MYH10 (myosin heavy chain 10)
- ARMCX2 (armadillo repeat containing X-linked 2)
- ZMAT3 (zinc finger matrin-type 3)
- HSPA1A (heat shock protein family A (Hsp70) member 1A)
- ERG (ETS transcription factor ERG)
- LGALS9 (galectin 9)
- TRIM22 (tripartite motif containing 22)
- ANXA2 (annexin A2)
- DDX3X (DEAD-box helicase 3 X-linked)
- CALR (calreticulin)
- NUCKS1 (nuclear casein kinase and cyclin dependent kinase substrate 1)
- CRK (CRK proto-oncogene, adaptor protein)
- IGFBP7 (insulin like growth factor binding protein 7)
- SPARC (secreted protein acidic and cysteine rich)
- RAP1B (RAP1B, member of RAS oncogene family)
- LIMS1 (LIM zinc finger domain containing 1)
- CKAP4 (cytoskeleton associated protein 4)
- COL4A1 (collagen type IV alpha 1 chain)
- JUP (junction plakoglobin)
- MDK (midkine)
- ANXA1 (annexin A1)
- BGN (biglycan)
- CALU (calumenin)
- NRAS (NRAS proto-oncogene, GTPase)
- NRP1 (neuropilin 1)
- ITGB1 (integrin subunit beta 1)
- PLS3 (plastin 3)
- MGP (matrix Gla protein)
- CNN3 (calponin 3)
- DAB2 (DAB adaptor protein 2)
- MAGED1 (MAGE family member D1)
- HSP90AB1 (heat shock protein 90 alpha family class B member 1)
- RASSF2 (Ras association domain family member 2)
- MAP1B (microtubule associated protein 1B)
- COLGALT1 (collagen beta(1-O)galactosyltransferase 1)
- PECAM1 (platelet and endothelial cell adhesion molecule 1)
- DCHS1 (dachsous cadherin-related 1)
- IGFBP4 (insulin like growth factor binding protein 4)
- SEC31A (SEC31 homolog A, COPII component)
- VCL (vinculin)
- IL6ST (interleukin 6 cytokine family signal transducer)
- PCDH10 (protocadherin 10)
- HSP90B1 (heat shock protein 90 beta family member 1)
- TNPO1 (transportin 1)
- CLTC (clathrin heavy chain)
- COL4A2 (collagen type IV alpha 2 chain)
- DNAJA1 (DnaJ heat shock protein family (Hsp40) member A1)
- TUBB2A (tubulin beta 2A class IIa)
- ITGAV (integrin subunit alpha V)
- PDIA3 (protein disulfide isomerase family A member 3)
- HSPA5 (heat shock protein family A (Hsp70) member 5)
- FN1 (fibronectin 1)
- CFL1 (cofilin 1)
- COL5A2 (collagen type V alpha 2 chain)
- CDC42 (cell division cycle 42)
- SPTAN1 (spectrin alpha, non-erythrocytic 1)
- ACTB (actin beta)
- CLIC4 (CLIC family member 4)
- CNN2 (calponin 2)
- LGALS1 (galectin 1)
- KCTD10 (potassium channel tetramerization domain containing 10)
- MAP4K4 (mitogen-activated protein kinase kinase kinase kinase 4)
- SULF2 (sulfatase 2)

Study: GSE60217
